CPC009 VCAP 6H-betamethasone-10.0
Homo sapiens, Enrichr library LINCS L1000 Chem Pert

Set type: genes differentially expressed after treatment with a drug or compound
Resource: https://clue.io/

Up-regulated or higher (57):
- KLHL35 (kelch like family member 35)
- NEU2 (neuraminidase 2)
- HADHB (hydroxyacyl-CoA dehydrogenase trifunctional multienzyme complex subunit beta)
- ZXDC (ZXD family zinc finger C)
- KRT84 (keratin 84)
- IPPK (inositol-pentakisphosphate 2-kinase)
- CRYGB (crystallin gamma B)
- NALF2 (NALCN channel auxiliary factor 2)
- EHD3 (EH domain containing 3)
- PLA2G2E (phospholipase A2 group IIE)
- ABCF2 (ATP binding cassette subfamily F member 2)
- CIB2 (calcium and integrin binding family member 2)
- GRID2 (glutamate ionotropic receptor delta type subunit 2)
- AASS (aminoadipate-semialdehyde synthase)
- AP1S1 (adaptor related protein complex 1 subunit sigma 1)
- DOK4 (docking protein 4)
- CRYGC (crystallin gamma C)
- ATP2A3 (ATPase sarcoplasmic/endoplasmic reticulum Ca2+ transporting 3)
- WASHC3 (WASH complex subunit 3)
- CAST (calpastatin)
- DUSP3 (dual specificity phosphatase 3)
- FST (follistatin)
- AAGAB (alpha and gamma adaptin binding protein)
- ZWINT (ZW10 interacting kinetochore protein)
- SATB1 (SATB homeobox 1)
- CHRNA3 (cholinergic receptor nicotinic alpha 3 subunit)
- GYPA (glycophorin A (MNS blood group))
- ATP6V0A2 (ATPase H+ transporting V0 subunit a2)
- PLS1 (plastin 1)
- GRB7 (growth factor receptor bound protein 7)
- H4C4 (H4 clustered histone 4)
- CREM (cAMP responsive element modulator)
- FAM50B (family with sequence similarity 50 member B)
- CDH2 (cadherin 2)
- CALM1 (calmodulin 1)
- CCDC30 (coiled-coil domain containing 30)
- AP1S2 (adaptor related protein complex 1 subunit sigma 2)
- FEZ2 (fasciculation and elongation protein zeta 2)
- ADSL (adenylosuccinate lyase)
- CERS4 (ceramide synthase 4)
- KCNQ2 (potassium voltage-gated channel subfamily Q member 2)
- ZXDB (zinc finger X-linked duplicated B)
- IL1R2 (interleukin 1 receptor type 2)
- ABCG4 (ATP binding cassette subfamily G member 4)
- TAX1BP1 (Tax1 binding protein 1)
- CLOCK (clock circadian regulator)
- SNTB2 (syntrophin beta 2)
- CEP85 (centrosomal protein 85)
- ACOX3 (acyl-CoA oxidase 3, pristanoyl)
- TPI1 (triosephosphate isomerase 1)
- ELAVL4 (ELAV like RNA binding protein 4)
- DNAJB4 (DnaJ heat shock protein family (Hsp40) member B4)
- SPAG4 (sperm associated antigen 4)
- CRYGA (crystallin gamma A)
- ALDH6A1 (aldehyde dehydrogenase 6 family member A1)
- GABRR2 (gamma-aminobutyric acid type A receptor subunit rho2)
- KRT12 (keratin 12)

Down-regulated or lower (23):
- APRT (adenine phosphoribosyltransferase)
- BEX4 (brain expressed X-linked 4)
- BLMH (bleomycin hydrolase)
- C6orf62 (chromosome 6 open reading frame 62)
- CD40 (CD40 molecule)
- CDC25A (cell division cycle 25A)
- CHRNA5 (cholinergic receptor nicotinic alpha 5 subunit)
- DMWD (DM1 locus, WD repeat containing)
- EDNRB (endothelin receptor type B)
- EPOR (erythropoietin receptor)
- HLA-DRA (major histocompatibility complex, class II, DR alpha)
- IL27RA (interleukin 27 receptor subunit alpha)
- KIF5C (kinesin family member 5C)
- LILRB3 (leukocyte immunoglobulin like receptor B3)
- LPCAT4 (lysophosphatidylcholine acyltransferase 4)
- MYOZ1 (myozenin 1)
- PPP1R15A (protein phosphatase 1 regulatory subunit 15A)
- PPWD1 (peptidylprolyl isomerase domain and WD repeat containing 1)
- PREPL (prolyl endopeptidase like)
- RFC2 (replication factor C subunit 2)
- TES (testin LIM domain protein)
- TRPV6 (transient receptor potential cation channel subfamily V member 6)
- ZNF473 (zinc finger protein 473)
